# DDR1

Organism: Homo sapiens
Source: Enrichr library LINCS L1000 CRISPR KO Consensus Sigs
Set type: genes differentially expressed after knockdown, knockout, mutation or overexpression of the named gene
Resource: https://maayanlab.cloud/sigcom-lincs/#/Download

Up-regulated or higher (245):
P4HA2, SELL, FAIM, TP53I3, SCD5, CHI3L1, PDLIM2, F12, EPB41L4B, EFNA1, UBE3C, IFI6, AK1, WSB1, TLE4, HYAL1, ADIPOR2, SOX11, GSTZ1, ZYX, IL33R, TGFB3, RNASE1, ATOX1, AUTS2,
DHRS9, CEBPA, CLTB, SLC9D1, ABLIM1, SAT1, S100A2, SLC2A5, NMU, S100A9, COL9A3, ODC1, ORMDL2, DSC3, TPPP3, CD36, AREG, SPAG7, DLK1, MSRB2, RET, RPL36, RHOBTB3, TMEM38B, ANG,
KRT14, GOLT1B, MUC2, COG4, AAGAB, CSTA, PFDN2, RAB4A, IL1A, THBS4, KLK11, SLC67A1, SELENOP, SERPINB4, MTUS1, RIN2, GATM, DENND2D, MN1, LCN2, TSC22D1, MAB21L2, DRC9, LGALS4, EIF3D,
CREG1, LPIN1, ORM1, ATF3, VWF, LPL, RBP4, NDFIP1, FABP5, UXT, TNC, ALDH3A1, DNAJA3, FGR, RBP1, FXYD3, SPRR3, EIF5A, SPRR1A, ERCC5, RAD23B, CCP110, CAB39, ALDH1A3, COX7B,
FCN1, MAGEA3, KLK6, ABAT, IRS2, KLK10, SERPINB2, ALDH3B1, SLC16A6, ITGA6, TM4SF1, CGRRF1, IL1RN, ACOT9, TRIM29, AZGP1, ZNF593, NEBL, FRY, CHGB, PCSK6, ANXA3, HSPA1A, ATP5ME, KLK7,
PDPN, CHAD, PMM2, KRCC1, OTULINL, FUT1, KLK5, TNFRSF10B, FXYD6, SERPINB3, KDM3A, C5AR1, WT1, NDUFB5, DDX42, CPS1, SPRR1B, KRT15, TMBIM1, MX1, WWC1, KRT6B, HSPA9, LAMP3, OPHN1,
PRSS21, GM2A, CRABP2, GPR87, GRB7, INPP1, ADGRG2, CES2, SCAND1, GABRE, HMOX1, CFB, MMP3, HEATR1, MCL1, SLC6A15, FXR1, KRT6A, TMEM176B, FMOD, ACSL1, RYR1, S100A12, PDLIM4, MBNL2,
S100A8, XPNPEP1, GTF2IRD1, PIEZO2, TBCB, IGFBP2, ATF6, ANPEP, ELL2, POLR1D, IL18, MFSD1, BAMBI, DHRS2, SPR, MAGEA1, LYPD1, TMEM258, MVP, TCN1, DOK5, TFF3, MRPS33, HBEGF, UGT2B28,
FOSL2, PPL, ASS1, EXOC1, MRPL24, COL16A1, RTN2, AOX1, SMCO4, EFHC1, TGFBI, MAGED2, PKP1, CIAO2B, KRT13, KLK8, NSG1, SPRR2B, TNFRSF21, PPCS, TCTA, FGFBP1, TMEM176A, OLR1, EFEMP1,
ALDH1A1, WLS, EMC6, FABP4, MLF1, EDF1, IL36G, TMEM45A, ETFB, EDN3, S100A14, SERPINB5, BCL6, PRDX4, EPHB2, PDIA3, VRK2, MAGEA6, ABCG1, FGFR3

Down-regulated or lower (246):
ACTA2, ADAT1, ADGRF5, AGR2, AHR, ALDH5A1, AMIGO2, ANK3, ANKRD46, ANP32E, ANXA2, ARHGAP15, ARPP19, ASPN, ASRGL1, BANK1, BEX1, BLNK, BMPR1A, BZW2, C4BPA, CADM1, CAP2, CASP8, CAV1,
CBR3, CCL2, CCL5, CCL8, CCN2, CCN3, CD200, CD2AP, CD302, CD44, CD52, CD74, CD8A, CDK19, CDKN2C, CEBPD, CNN3, COG2, COG7, COL15A1, COL1A2, COL3A1, COL4A1, CORO1C, CP,
CPA3, CPM, CX3CL1, CXCL2, CXCL5, CXCL9, CXCR4, CYP1B1, DDAH1, DGCR2, DHCR24, DHTKD1, DLC1, DLX5, DNAJB6, DPYD, DYNC1I1, EMX2, EPCAM, EPHA4, EPHX1, ESR1, EYA2, F2R, FABP7,
FAM3C, FASN, FBLN1, FBP1, FBXW7, FCGR2B, FGFR1, FGL2, FOS, FRZB, FUT9, FZD5, GCLM, GGTLC1, GINS4, GLDC, GLIPR1, GLO1, GLS, GNA11, GNG11, GNPTAB, GPM6B, GPRC5A, GREM1,
GRIA2, GSTM3, GUCY1A1, GULP1, GZMA, GZMH, HERPUD1, HGD, HGF, HLA-DMB, HLA-DPA1, HLA-DRA, HOMER1, HOXB2, HPGD, HPRT1, IDO1, IGFBP5, IL7R, ITGA4, JCHAIN, KCNN2, LAGE3, LBH, LDB2,
LEFTY1, LGALS1, LIMCH1, LMO3, LZTS3, MAD1L1, MARCKSL1, MBOAT7, MFAP3L, MFAP5, MGP, MICAL2, MLEC, MLLT11, MMP1, MMP12, MMP7, MNAT1, MOXD1, MREG, MRTO4, MSX1, MXRA7, MYB, MYBL1,
MYH10, NAV3, NCALD, NEDD9, NKG7, NKX2-1, NNMT, NPIPB3, NPY1R, NRGN, NRN1, NRP1, NTM, NUAK1, NUP153, OSBPL8, P2RY14, PAK1IP1, PCNT, PCYOX1, PECR, PFKL, PGAM1, PIH1D1, PLEKHA1,
PLN, PLXNC1, POSTN, PPP1R9A, PRAME, PRKCB, PRP4K, PTCH1, PWP1, RAD54B, RAPGEF4, RASGRP1, RCAN1, RCAN2, RFC5, RFTN1, RGS10, RNASET2, SALL1, SCD, SCGB1D2, SCGB2A1, SCGB2A2, SFRP4, SFTPA2,
SFTPB, SH3BGRL, SLC26A2, SLC2A3, SLC34A2, SLC37A4, SLC39A4, SLC47A1, SLC6A14, SORBS2, SOSTDC1, SOX17, SPINT2, SPRY1, SRGN, STC1, STX18, SYT1, TAPBP, TCIM, TFPI2, THY1, TIMP1, TIMP3, TMEM158,
TNFRSF11B, TPSAB1, TPSB2, TRHDE, TRIM2, TSPAN12, TSPAN13, TUBB, TUBB6, UBE2G2, UBE2N, UBR7, VLDLR, VTCN1, WNT5A, WSB2, ZNF395, ZNF430, ZNF512B, ZNF91, ZSCAN18
